Organism: Homo sapiens
Source: Harmonizome dataset NIBR DRUG-seq U2OS MoA Box Gene Expression Profiles
Set type: drug perturbation
Association: gene-drug perturbation associations by differential expression of gene following drug perturbation
Measurement: gene expression by RNA-seq

Increased expression (24):
BLVRB UBD TRIP6 EDN2 CENPM MIEN1 CCL26 CLTB LARP6 CDC20 MZT2A SH3D19 SDF2L1 ANO9 CASQ1 DDTL SAC3D1 DDX49 S100A9 NUDC TUBA3C ISOC2 NDUFB9 TRIM43

Decreased expression (39):
- BEX2 (brain expressed X-linked 2)
- TMEM45A (transmembrane protein 45A)
- S100A10 (S100 calcium binding protein A10)
- PCLO (piccolo presynaptic cytomatrix protein)
- SMIM29 (small integral membrane protein 29)
- KRT75 (keratin 75)
- DYSF (dysferlin)
- TPM1 (tropomyosin 1)
- DDIT4 (DNA damage inducible transcript 4)
- TAGLN (transgelin)
- PMEPA1 (prostate transmembrane protein, androgen induced 1)
- CDC25B (cell division cycle 25B)
- TIMP3 (TIMP metallopeptidase inhibitor 3)
- CPA4 (carboxypeptidase A4)
- EMC9 (ER membrane protein complex subunit 9)
- GAS6 (growth arrest specific 6)
- GLS2 (glutaminase 2)
- IFITM3 (interferon induced transmembrane protein 3)
- ID1 (inhibitor of DNA binding 1)
- CCDC167 (coiled-coil domain containing 167)
- MAP3K7CL (MAP3K7 C-terminal like)
- KIF17 (kinesin family member 17)
- SMTN (smoothelin)
- TMSB4X (thymosin beta 4 X-linked)
- FST (follistatin)
- SVIP (small VCP interacting protein)
- HRNR (hornerin)
- CISD2 (CDGSH iron sulfur domain 2)
- SOX4 (SRY-box transcription factor 4)
- ACTG1 (actin gamma 1)
- FBXO2 (F-box protein 2)
- GAS2L1 (growth arrest specific 2 like 1)
- GADD45B (growth arrest and DNA damage inducible beta)
- KRT10 (keratin 10)
- PCNT (pericentrin)
- EIF4G2 (eukaryotic translation initiation factor 4 gamma 2)
- TNNT2 (troponin T2, cardiac type)
- F2R (coagulation factor II thrombin receptor)
- RAB32 (RAB32, member RAS oncogene family)

Gene set: AE-19-BK71_1uM
Dose=1uM, Hoe 33342, BCL2L1 gene inhibitor targeting BCL2L1 (Novartis, 1464)
Link: https://pubchem.ncbi.nlm.nih.gov/compound/1464
